LJP006 MCF10A 24H-BMS-387032-1.11
Homo sapiens, Enrichr library LINCS L1000 Chem Pert

Set type: genes differentially expressed after treatment with a drug or compound
Resource: https://clue.io/

Up-regulated or higher (141):
- MAN2A1 (mannosidase alpha class 2A member 1)
- PRKAR2B (protein kinase cAMP-dependent type II regulatory subunit beta)
- QPRT (quinolinate phosphoribosyltransferase)
- TTC3 (tetratricopeptide repeat domain 3)
- COL5A2 (collagen type V alpha 2 chain)
- ITFG1 (integrin alpha FG-GAP repeat containing 1)
- CXCL14 (C-X-C motif chemokine ligand 14)
- ATP6AP1 (ATPase H+ transporting accessory protein 1)
- EGR1 (early growth response 1)
- SERPINF1 (serpin family F member 1)
- HLTF (helicase like transcription factor)
- ANGPTL2 (angiopoietin like 2)
- IRS1 (insulin receptor substrate 1)
- ASPN (asporin)
- RETREG1 (reticulophagy regulator 1)
- PLPPR4 (phospholipid phosphatase related 4)
- LRRC15 (leucine rich repeat containing 15)
- MAN1A1 (mannosidase alpha class 1A member 1)
- VSIG4 (V-set and immunoglobulin domain containing 4)
- ADIPOQ (adiponectin, C1Q and collagen domain containing)
- SNX11 (sorting nexin 11)
- HBE1 (hemoglobin subunit epsilon 1)
- ESR1 (estrogen receptor 1)
- MMP1 (matrix metallopeptidase 1)
- CD9 (CD9 molecule)
- HBB (hemoglobin subunit beta)
- RGS5 (regulator of G protein signaling 5)
- DSP (desmoplakin)
- HLA-DQA1 (major histocompatibility complex, class II, DQ alpha 1)
- SFRP4 (secreted frizzled related protein 4)
- COL11A1 (collagen type XI alpha 1 chain)
- TMEM14B (transmembrane protein 14B)
- FEZ1 (fasciculation and elongation protein zeta 1)
- MFAP5 (microfibril associated protein 5)
- PLPP3 (phospholipid phosphatase 3)
- IGFBP3 (insulin like growth factor binding protein 3)
- VWA5A (von Willebrand factor A domain containing 5A)
- CD4 (CD4 molecule)
- DKK3 (dickkopf Wnt signaling pathway inhibitor 3)
- SCGB2A1 (secretoglobin family 2A member 1)
- ALDH5A1 (aldehyde dehydrogenase 5 family member A1)
- REEP5 (receptor accessory protein 5)
- RBP4 (retinol binding protein 4)
- PLIN1 (perilipin 1)
- WLS (Wnt ligand secretion mediator)
- CERS6 (ceramide synthase 6)
- SDC2 (syndecan 2)
- TENT5A (terminal nucleotidyltransferase 5A)
- TFAP2A (transcription factor AP-2 alpha)
- MN1 (MN1 proto-oncogene, transcriptional regulator)
- ECM1 (extracellular matrix protein 1)
- CPB1 (carboxypeptidase B1)
- TMEM45A (transmembrane protein 45A)
- ACKR3 (atypical chemokine receptor 3)
- CXCL8 (C-X-C motif chemokine ligand 8)
- ITGAV (integrin subunit alpha V)
- CILP (cartilage intermediate layer protein)
- HCAR3 (hydroxycarboxylic acid receptor 3)
- TYROBP (transmembrane immune signaling adaptor TYROBP)
- IFITM1 (interferon induced transmembrane protein 1)
- SPARCL1 (SPARC like 1)
- PRKCI (protein kinase C iota)
- G0S2 (G0/G1 switch 2)
- CTTN (cortactin)
- PCK1 (phosphoenolpyruvate carboxykinase 1)
- PCOLCE (procollagen C-endopeptidase enhancer)
- FST (follistatin)
- GSN (gelsolin)
- PFN2 (profilin 2)
- H1-2 (H1.2 linker histone, cluster member)
- A2M (alpha-2-macroglobulin)
- SCUBE2 (signal peptide, CUB domain and EGF like domain containing 2)
- OPTN (optineurin)
- CTSV (cathepsin V)
- MECOM (MDS1 and EVI1 complex locus)
- CD163 (CD163 molecule)
- IGFBP5 (insulin like growth factor binding protein 5)
- LGMN (legumain)
- PRAME (PRAME nuclear receptor transcriptional regulator)
- GPX3 (glutathione peroxidase 3)
- SCD5 (stearoyl-CoA desaturase 5)
- LRRC17 (leucine rich repeat containing 17)
- PTP4A2 (protein tyrosine phosphatase 4A2)
- PTPRC (protein tyrosine phosphatase receptor type C)
- CPE (carboxypeptidase E)
- MMP9 (matrix metallopeptidase 9)
- PAM (peptidylglycine alpha-amidating monooxygenase)
- PTN (pleiotrophin)
- CEP70 (centrosomal protein 70)
- XIST (X inactive specific transcript)
- PRSS21 (serine protease 21)
- MAPK13 (mitogen-activated protein kinase 13)
- GSTM3 (glutathione S-transferase mu 3)
- RNASET2 (ribonuclease T2)
- GADD45B (growth arrest and DNA damage inducible beta)
- COL18A1 (collagen type XVIII alpha 1 chain)
- NQO1 (NAD(P)H quinone dehydrogenase 1)
- THBS2 (thrombospondin 2)
- VTCN1 (V-set domain containing T cell activation inhibitor 1)
- CFI (complement factor I)
- IL1R1 (interleukin 1 receptor type 1)
- AQP1 (aquaporin 1 (Colton blood group))
- PTGS2 (prostaglandin-endoperoxide synthase 2)
- TFDP2 (transcription factor Dp-2)
- FOS (Fos proto-oncogene, AP-1 transcription factor subunit)
- SEMA3C (semaphorin 3C)
- EPCAM (epithelial cell adhesion molecule)
- MAN2B2 (mannosidase alpha class 2B member 2)
- DEFA4 (defensin alpha 4)
- CADM1 (cell adhesion molecule 1)
- TATDN2 (TatD DNase domain containing 2)
- ATP2B1 (ATPase plasma membrane Ca2+ transporting 1)
- LOXL2 (lysyl oxidase like 2)
- SULF1 (sulfatase 1)
- ME1 (malic enzyme 1)
- ENPP2 (ectonucleotide pyrophosphatase/phosphodiesterase 2)
- TIMP3 (TIMP metallopeptidase inhibitor 3)
- PDGFRA (platelet derived growth factor receptor alpha)
- FCGR2B (Fc gamma receptor IIb)
- RPL39L (ribosomal protein L39 like)
- CTSB (cathepsin B)
- HMOX1 (heme oxygenase 1)
- PTGS1 (prostaglandin-endoperoxide synthase 1)
- MYLK (myosin light chain kinase)
- PLTP (phospholipid transfer protein)
- BACE2 (beta-secretase 2)
- VNN1 (vanin 1)
- F13A1 (coagulation factor XIII A chain)
- SSR4 (signal sequence receptor subunit 4)
- GPNMB (glycoprotein nmb)
- CGA (glycoprotein hormones, alpha polypeptide)
- MXRA5 (matrix remodeling associated 5)
- PLD3 (phospholipase D family member 3)
- ABCA1 (ATP binding cassette subfamily A member 1)
- ERBB4 (erb-b2 receptor tyrosine kinase 4)
- CTSK (cathepsin K)
- STC1 (stanniocalcin 1)
- ALDH6A1 (aldehyde dehydrogenase 6 family member A1)
- CCL20 (C-C motif chemokine ligand 20)
- TSPAN7 (tetraspanin 7)
- IGFBP7 (insulin like growth factor binding protein 7)

Down-regulated or lower (82):
ADGRG2, AKR1B10, ANXA2, ARHGEF2, BAZ1A, BUB3, CASP7, CCNA2, CCT3, CDC20, CDC25B, CDC42EP3, CDC6, CDKN3, CKS2, CLTA, CRIP1, CRK, CSE1L, DDIT4, DDX3Y, DNAJA1, DNAJB1, EIF2S2, EIF4A1,
EIF5A, FBL, GCH1, GLOD4, GNE, HNRNPAB, HNRNPF, HOXA5, HSP90AA1, HSPA8, IGFBP6, KRT15, KRT7, KRT81, LBR, MALL, MCM5, MCM7, MELK, MGP, MICALL1, MKI67, MRPL12, MTA1, MTHFD2,
MYBPC1, NET1, NFIB, NOP56, PACSIN2, PCNA, PFKP, POLE2, PSMG1, PTEN, PUF60, RGS2, RPS4Y1, RRM2, RTCB, RXYLT1, SMC4, SORBS2, SRSF3, SRSF7, STOML2, SUPT16H, SUV39H1, TBL1X, TIMM9,
TOP2A, TRAPPC3, TUBB4B, U2AF1, UBAP2, UBE2S, ZDHHC6
